Organism: Homo sapiens
Source: Harmonizome dataset CMAP Signatures of Differentially Expressed Genes for Small Molecules
Set type: small molecule perturbation
Association: gene-small molecule associations by differential expression of gene following small molecule perturbation
Measurement: gene expression by microarray

Increased expression (99):
- INTS15 (integrator complex subunit 15)
- LOC100129648
- CDKN1C (cyclin dependent kinase inhibitor 1C)
- CCDC198 (coiled-coil domain containing 198)
- IL36RN (interleukin 36 receptor antagonist)
- DKK3 (dickkopf Wnt signaling pathway inhibitor 3)
- CACNG2 (calcium voltage-gated channel auxiliary subunit gamma 2)
- IFNA6 (interferon alpha 6)
- CDH10 (cadherin 10)
- CYP39A1 (cytochrome P450 family 39 subfamily A member 1)
- TSHZ2 (teashirt zinc finger homeobox 2)
- FLJ13224 (uncharacterized LOC79857)
- TSPY1 (testis specific protein Y-linked 1)
- CSDC2 (cold shock domain containing C2)
- CCDC92 (coiled-coil domain containing 92)
- H3C2 (H3 clustered histone 2)
- SPATA2L (spermatogenesis associated 2 like)
- MARCKS (myristoylated alanine rich protein kinase C substrate)
- KANSL3 (KAT8 regulatory NSL complex subunit 3)
- TP53I11 (tumor protein p53 inducible protein 11)
- RPL7 (ribosomal protein L7)
- ADRA1A (adrenoceptor alpha 1A)
- KLHL22 (kelch like family member 22)
- SEZ6L (seizure related 6 homolog like)
- NMUR1 (neuromedin U receptor 1)
- PALLD (palladin, cytoskeletal associated protein)
- CD68 (CD68 molecule)
- CLEC10A (C-type lectin domain containing 10A)
- MET (MET proto-oncogene, receptor tyrosine kinase)
- SIM2 (SIM bHLH transcription factor 2)
- LGALS4 (galectin 4)
- GNAS (GNAS complex locus)
- COL9A3 (collagen type IX alpha 3 chain)
- CCDC87 (coiled-coil domain containing 87)
- HOXD13 (homeobox D13)
- DLX2 (distal-less homeobox 2)
- DNAJB5 (DnaJ heat shock protein family (Hsp40) member B5)
- PRO2964
- SUPT20H (SPT20 homolog, SAGA complex component)
- IGH (immunoglobulin heavy locus)
- RBM12B-AS1 (RBM12B antisense RNA 1)
- SLCO2A1 (solute carrier organic anion transporter family member 2A1)
- PAX8 (paired box 8)
- ZNF208 (zinc finger protein 208)
- CRH (corticotropin releasing hormone)
- TSR3 (TSR3 ribosome maturation factor)
- CSHL1 (chorionic somatomammotropin hormone like 1)
- L3MBTL1 (L3MBTL histone methyl-lysine binding protein 1)
- GRM4 (glutamate metabotropic receptor 4)
- PCDHB17P (protocadherin beta 17 pseudogene)
- EDDM3B (epididymal protein 3B)
- RIBC2 (RIB43A domain with coiled-coils 2)
- SLC6A9 (solute carrier family 6 member 9)
- SIGLEC8 (sialic acid binding Ig like lectin 8)
- FRMPD1 (FERM and PDZ domain containing 1)
- HESX1 (HESX homeobox 1)
- CSRP3 (cysteine and glycine rich protein 3)
- EYA3 (EYA transcriptional coactivator and phosphatase 3)
- OTOF (otoferlin)
- AGXT (alanine--glyoxylate aminotransferase)
- SFRP5 (secreted frizzled related protein 5)
- MELTF (melanotransferrin)
- KCNH1 (potassium voltage-gated channel subfamily H member 1)
- ATXN3 (ataxin 3)
- HTR5A (5-hydroxytryptamine receptor 5A)
- ACOXL (acyl-CoA oxidase like)
- PDGFRB (platelet derived growth factor receptor beta)
- CYP4F11 (cytochrome P450 family 4 subfamily F member 11)
- CSN2 (casein beta)
- MED25 (mediator complex subunit 25)
- TJP3 (tight junction protein 3)
- FAM149A (family with sequence similarity 149 member A)
- ST8SIA3 (ST8 alpha-N-acetyl-neuraminide alpha-2,8-sialyltransferase 3)
- FOXL1 (forkhead box L1)
- PTHLH (parathyroid hormone like hormone)
- ABO (ABO, alpha 1-3-N-acetylgalactosaminyltransferase and alpha 1-3-galactosyltransferase)
- PKP3 (plakophilin 3)
- TLX2 (T cell leukemia homeobox 2)
- SOX14 (SRY-box transcription factor 14)
- DSPP (dentin sialophosphoprotein)
- CWH43 (cell wall biogenesis 43 C-terminal homolog)
- GLI2 (GLI family zinc finger 2)
- PADI4 (peptidyl arginine deiminase 4)
- TRPC7 (transient receptor potential cation channel subfamily C member 7)
- NF1 (neurofibromin 1)
- COL5A1 (collagen type V alpha 1 chain)
- CLDN3 (claudin 3)
- CPN2 (carboxypeptidase N subunit 2)
- TRPM1 (transient receptor potential cation channel subfamily M member 1)
- SCEL (sciellin)
- ZNF711 (ZFX family zinc finger ZNF711)
- TSHR (thyroid stimulating hormone receptor)
- GLP1R (glucagon like peptide 1 receptor)
- EPO (erythropoietin)
- LLPH (LLP homolog, long-term synaptic facilitation factor)
- LAMA3 (laminin subunit alpha 3)
- FGFR2 (fibroblast growth factor receptor 2)
- PROC (protein C, inactivator of coagulation factors Va and VIIIa)
- KCNC1 (potassium voltage-gated channel subfamily C member 1)

Decreased expression (98):
- MCRS1 (microspherule protein 1)
- GMEB1 (glucocorticoid modulatory element binding protein 1)
- CHRNA5 (cholinergic receptor nicotinic alpha 5 subunit)
- TIMM50 (translocase of inner mitochondrial membrane 50)
- NR2C2 (nuclear receptor subfamily 2 group C member 2)
- CTNNBIP1 (catenin beta interacting protein 1)
- NCS1 (neuronal calcium sensor 1)
- HCFC2 (host cell factor C2)
- CCT6B (chaperonin containing TCP1 subunit 6B)
- ADAMTS1 (ADAM metallopeptidase with thrombospondin type 1 motif 1)
- TNFSF9 (TNF superfamily member 9)
- SLITRK5 (SLIT and NTRK like family member 5)
- ADA2 (adenosine deaminase 2)
- ZNF552 (zinc finger protein 552)
- FAM86B1 (family with sequence similarity 86 member B1 (gene/pseudogene))
- SLC25A23 (solute carrier family 25 member 23)
- TRIM26 (tripartite motif containing 26)
- LIG4 (DNA ligase 4)
- USP5 (ubiquitin specific peptidase 5)
- POLR1F (RNA polymerase I subunit F)
- SARS2 (seryl-tRNA synthetase 2, mitochondrial)
- MDM4 (MDM4 regulator of p53)
- NUDT2 (nudix hydrolase 2)
- SERINC5 (serine incorporator 5)
- NCKAP1L (NCK associated protein 1 like)
- ANKRD55 (ankyrin repeat domain 55)
- MAP4K2 (mitogen-activated protein kinase kinase kinase kinase 2)
- SMARCAL1 (SNF2 related chromatin remodeling annealing helicase 1)
- CEP131 (centrosomal protein 131)
- FAM50B (family with sequence similarity 50 member B)
- ZNF768 (zinc finger protein 768)
- RTL10 (retrotransposon Gag like 10)
- GTF2IRD1 (GTF2I repeat domain containing 1)
- PLA2G12A (phospholipase A2 group XIIA)
- ACP3 (acid phosphatase 3)
- THRAP3 (thyroid hormone receptor associated protein 3)
- VILL (villin like)
- USB1 (U6 snRNA biogenesis phosphodiesterase 1)
- DYSF (dysferlin)
- TRIM68 (tripartite motif containing 68)
- CEP83 (centrosomal protein 83)
- BRAF (B-Raf proto-oncogene, serine/threonine kinase)
- NLK (nemo like kinase)
- FIS1 (fission, mitochondrial 1)
- MBTD1 (mbt domain containing 1)
- PAK1 (p21 (RAC1) activated kinase 1)
- UTP20 (UTP20 small subunit processome component)
- ASPSCR1 (ASPSCR1 tether for SLC2A4, UBX domain containing)
- C11orf71 (chromosome 11 open reading frame 71)
- DCAF17 (DDB1 and CUL4 associated factor 17)
- COASY (Coenzyme A synthase)
- NFE2L3 (NFE2 like bZIP transcription factor 3)
- BTBD18 (BTB domain containing 18)
- C8orf44 (chromosome 8 putative open reading frame 44)
- PLA2G4A (phospholipase A2 group IVA)
- GNG7 (G protein subunit gamma 7)
- ARHGAP10 (Rho GTPase activating protein 10)
- CCDC6 (coiled-coil domain containing 6)
- SUOX (sulfite oxidase)
- BAMBI (BMP and activin membrane bound inhibitor)
- C1orf35 (chromosome 1 open reading frame 35)
- PDPR (pyruvate dehydrogenase phosphatase regulatory subunit)
- LIMD2 (LIM domain containing 2)
- TRPV1 (transient receptor potential cation channel subfamily V member 1)
- BAG4 (BAG cochaperone 4)
- PITX2 (paired like homeodomain 2)
- SOAT1 (sterol O-acyltransferase 1)
- PALS2 (protein associated with LIN7 2, MAGUK p55 family member)
- TMEM268 (transmembrane protein 268)
- RPL23AP7 (ribosomal protein L23a pseudogene 7)
- SGMS1 (sphingomyelin synthase 1)
- SLC2A4RG (SLC2A4 regulator)
- CCDC69 (coiled-coil domain containing 69)
- EMSY (EMSY transcriptional repressor, BRCA2 interacting)
- NOD1 (nucleotide binding oligomerization domain containing 1)
- RNPEPL1 (arginyl aminopeptidase like 1)
- CWF19L1 (CWF19 like cell cycle control factor 1)
- FHL3 (four and a half LIM domains 3)
- STBD1 (starch binding domain 1)
- IMPDH1 (inosine monophosphate dehydrogenase 1)
- SPRING1 (SREBF pathway regulator in golgi 1)
- DHDDS (dehydrodolichyl diphosphate synthase subunit)
- ZNF668 (zinc finger protein 668)
- PTBP3 (polypyrimidine tract binding protein 3)
- GTF2H2B (general transcription factor IIH subunit 2B (pseudogene))
- TRIM16 (tripartite motif containing 16)
- TRPV2 (transient receptor potential cation channel subfamily V member 2)
- ACTR8 (actin related protein 8)
- NAGPA (N-acetylglucosamine-1-phosphodiester alpha-N-acetylglucosaminidase)
- METRN (meteorin, glial cell differentiation regulator)
- GPHN (gephyrin)
- ZNF16 (zinc finger protein 16)
- SPR (sepiapterin reductase)
- NOL10 (nucleolar protein 10)
- SENP2 (SUMO specific peptidase 2)
- TCTA (T cell leukemia translocation altered)
- APOBEC3C (apolipoprotein B mRNA editing enzyme catalytic subunit 3C)
- NR1D2 (nuclear receptor subfamily 1 group D member 2)

Gene list: latamoxef-3028
